Organism: Homo sapiens
Source: Enrichr library HDSigDB Human 2021
Set type: gene signatures collected for Huntington's disease research
Resource: https://www.hdinhd.org/

Genes (185):
ADAMTS20, AGBL3, AHDC1, AK9, ALCAM, ALDOA, AMOTL2, ANKRD12, ANKS1A, AP3D1, APPL2, ARHGEF26, ARHGEF4, ARID1A, ARL13B, ARMC2, ARVCF, ATP2B1, ATP6V0B, ATXN1, B3GALT1, BAIAP2, BCAR3, BCAS3, BCL9,
BOD1L1, BRD10, CAB39L, CABCOCO1, CALM1, CAMK2N1, CCDC88C, CEP112, CEP164, CEP290, CFAP44, CFAP46, CHCHD6, CHD4, CHD5, CHD8, CHN2, CMSS1, CRIM1, CST3, CTDSPL, CTTNBP2, CUX1, DALRD3, DCAKD,
DDX5, DNAH6, DNAH9, DTNB, DYNC1H1, DYNC2H1, DYNLL1, EEA1, EIF4G3, EML6, ENPP5, ERI3, ERICH3, ETNPPL, FAM168A, FAU, FBF1, FHIT, FOXO1, GABRG3, GMDS, GPATCH8, GPM6A, GPR88, GRIA3,
HOMER1, HS2ST1, ID4, IFT56, IFT74, IGF1R, IGSF11, ITPR1, JMJD1C, KIF17, KIF1B, KIF26B, KIF3A, LARP1, LGI1, LMNTD1, LRRC1, LRRC45, LUZP1, MACF1, MAGI1, MAN1A2, MAPK4, MIB1, MNS1,
MPZL1, MRO, MTX1, NDC1, NEK11, NFIX, NIPBL, NRBP2, NSD1, NXN, ODAD4, OXCT1, OXR1, PBXIP1, PCMTD2, PENK, PHKA1, PJA2, PLP1, PLPP3, PPP6R2, PRDX5, PRKCB, PRRT1, PTPRG,
RABL2A, RABL2B, RBCK1, RBM28, RBMS3, RCCD1, RGS9, RNF213, RNF32, RORA, RPGR, RTN4, SAFB2, SCLT1, SETD5, SIK3, SLC22A17, SLC24A4, SLC38A1, SLC38A6, SLC4A10, SLC4A8, SNX27, SON, SOX9,
SPEF2, SRGAP2, SSBP3, ST6GAL1, STIM2, STK32A, STRBP, SWT1, TAB2, TAX1BP1, TENM4, TGFBR2, TMEM164, TMEM245, TMT1A, TNRC6C, TOGARAM2, TOM1L1, TOM1L2, TPRKB, TTC17, TTC8, TTLL3, TTLL8, TTR,
TXLNG, UBN2, UBR5, UBXN11, VTI1A, WDR20, WNK2, WWC1, ZC2HC1A, ZZZ3

Gene list: Genes Down-Regulated In Ciliated Ependymal Cells Of zQ175DN Vs WT PMID32681824
Study: PMID:32681824
